# Ritonavir-1200 mg/kg in CMC-Rat-Kidney-3d

Organism: Rattus norvegicus
Source: Enrichr library DrugMatrix
Set type: genes differentially expressed in rat or human cells and tissues after a compound
Resource: https://ntp.niehs.nih.gov/drugmatrix/

Up-regulated or higher (324):
Abcb6, Acaa1b, Acaa2, Ada, Adora3, Ahcy, Aif1, Akr1b1, Akr1b15, Akr7a3, Alad, Alkbh3, Anpep, Anxa1, Ap2m1, Apoa2, Apoc1, Arf4, Arhgdib, Arl4a, Armcx3, Arrb2, Atp1b1, Atp5mc2, Atp5po,
Bcap31, Bex3, Bola1, Brk1, Btf3, C1h11orf58, C1qa, C1qb, C1qc, C5h1orf210, C7h8orf82, Calm2, Calml4, Ccdc12, Ccl6, Cdh1, Cdipt, Cdk1, Cela1, Chmp5, Cib1, Cldn3, Clec4a3, Clic2, Clk4,
Clpp, Cmbl, Cmc1, Cmpk1, Cnn3, Cnppd1, Cog2, Comt, Cope, Cops4, Cops6, Coq3, Cox14, Cox19, Cpa3, Crem, Cstb, Ctla2a, Ctsf, Ctsl, Ctss, Cxcl10, Cyp3a18, Cyp3a23-3a1, Dcxr,
Decr1, Depp1, Diaph1, Dnajc15, Dnpep, Dusp11, Dync1i2, Eef2, Eif2s1, Eif3g, Eif3h, Eif4a1, Eif5, Emc3, Epb41l5, Ephx2, Etf1, Ethe1, Etnk1, Ezr, Fahd2a, Fbxo9, Fbxw5, Fcgr3a, Fgf9,
Fgl2, Fhl1, Fkbp5, Flna, Folr1, Foxa3, Fth1, Gadd45a, Gchfr, Gclc, Gda, Gdf15, Gdi2, Glod5, Glul, Glyatl2, Gmfg, Gnmt, Gnpnat1, Grpel1, Gss, Gsta2, Gsta3, Gstp1, Gstt1,
Gstt3, H1f0, Haao, Hadh, Hao2, Herpud1, Hexa, Hmga2, Hnmt, Hnrnpm, Hopx, Hprt1, Hspa8, Hspbap1, Hspbp1, Hypk, Ifngr1, Igfbp3, Inmt, Irf7, Itpa, Jtb, Kat5, Kcna2, Khk,
Klc4, Klk1b3, Lamp1, Laptm4b, Ldhal1, Lgals3, Lgals3bp, Lhpp, LOC120101643, LOC302085, LOC690109, Lyz2, Macroh2a1, Maged2, Man2c1, Med25, Mgp, Mif, Mrpl16, Mrpl28, Mrpl43, Mrpl9, Mrps25, Mrps33, Mrps35,
Ms4a7, Msrb1, Mxd4, Nat8f3, Naxe, Ndufa10l1, Ndufa5, Ndufb11, Nedd8, Nlgn2, Nme1, Nop53, Npc2, Nr1h4, Nrep, Ntmt1, Nubp1, Odc1, Os9, Osgin1, Pan3, Papss1, Park7, Pbld1, Pdcd2,
Pdlim1, Pecr, Per1, Pfdn1, Pgcka1, Phpt1, Pitpnb, Plac8, Plpbp, Plrg1, Pnpla2, Pnrc2, Popdc2, Ppfia4, Ppp1ca, Ppp1cb, Ppp2ca, Prcp, Prdx1, Prdx2, Psma6, Psmb10, Psmb7, Psmc2, Psmc4,
Psme1, Ptcd3, Ptpn18, Ptpn6, Rab11a, Rab11fip5, Rab17, Rack1, Rapgef5, Rarres2, Rbbp7, Rbis, Rbp1, Rela, Ren, Resf1, RGD1561181, RGD1563521, RGD1564906, Rgs2, Rho, Rhoc, Rims2, Rnaset2, Rnf19a,
Rpl10, Rpl10a, Rpl39, Rps10, Rps11, Rps15, Rps17, Rps19, Rps3a, Rps6, Rpsa, RT1-DMb, S100a16, S100a4, Sars1, Sat2, Scnm1, Sctr, Sdhb, Selenow, Sertad1, Slc22a12, Slc25a33, Slc25a4, Slc6a18,
Smim7, Snrpel1, Snx5, Sod1, Srrm2, Stat3, Stmn1, Stx5, Sult1e1, Tacr1, Taf11, Tagln, Tagln2, Tarbp2, Tbce, Tceal9, Tgm2, Tgoln2, Timcc, Timm13, Tmed9, Tmem252, Tmem256, Tmem50a, Tmlhe,
Tnfrsf12a, Tns1, Tpt1, Trak1, Tsku, Tst, Ttc1, Txnip, Tyrobp, Ube2b, Ubl3, UGT1A6, Upb1, Uqcrh, Urod, Use1, Usp2, Vegfa, Vim, Vma22, Vps51, Wdr12, Ywhah, Zfand6

Down-regulated or lower (276):
Pdia3 Dusp7 Ddx6 Kiaa1191 Samm50 Larp4b Echs1 Fmo1 Dnaaf9 Bckdhb Spp2 Sf3b2 Ip6k1 Sostdc1 Cndp1 Tardbp Wdr13 Ptger3 Abhd17c Hspa5 Gclm Ndufa3 Epcam Rab29 Slc6a8
Rab11b Cisd3 Agpat1 Ctsd Ldhb Dpp7 Msmo1 Mrpl17 Lrpap1 Slc16a1 Nr2f2 Slc29a3 Fst Aspa Nnt Slc22a2 Tff3 Mpc1 Fh Ibsp Wdfy1 Rere Tmem183a Slc19a1 Ivns1abp
Echdc1 Gbe1 Galnt11 Bsg Kank1 Rraga Gpx3 Smad5 Ggh Pgk1 Slc25a3 Psmd2 Hsbp1 Ranbp1 Ndufaf8 Pxmp4 Tram1 Ca2 Vdac2 Cul3 Tnni3 Skap2 Immt Degs1 Ybx1
Sumo3 Abhd14b Atp6v1a Hibadh Septin4 Nit1 Apcs Umod Cycs Pgrmc1 Plekhb2 Cotl1 Mrfap1 Rab11fip3 Pck1 Nudt4 Clp1 Marchf6 Dek Fam20c Ndufb8 Dio1 RGD1565889 Etfb Pdk2
Cyp4a8 C13h1orf115 Atp5f1d Perp Dock1 Coa5 Ddit4l Hnrnpf G0s2 Nudt7 Snx3 Egf Atp6ap2 Thnsl2 Akr1a1 Cisd1 Chchd3 Rpl23 Bola3 Ncbp1 Slc7a7 Gatm Copb2 Uso1 Crym
Slc31a2 Atp5mc3 Fmo3 Napa Acy1 Cox7a2l Cryz Pabir1 Selenop Tbca Adss2 Aadat Slc27a2 Mgst1 Kdelr1 Igfbp5 Snn Ndrg1 Crat Dcn Scp2 Thap4 Pcbp1 Calb1 Atp5pb
Lrp2 Hspe1 Scoc Arl2bp Smpd1 Wsb2 Zfp36l1 Cd63 Ctsh Acta2 Ldha Hnrnpk Rnf10 Eif4g2 Cs RT1-Da Sptbn1 Acadvl Pgm2 Tmpo Lamb1 Canx Nid2 Clk2 P4hb
Clpx Acss2 Acadm Ces1c Apoe Maf Cdc42 Slc25a10 Fxyd2 Ppp2r1b Aifm1 Hadhb Chpt1 Pole4 Cxxc5 Igsf11 Mdh2 Ube2z Gk Rpl32 Idh3g Slc22a5 Nedd4 Atp6v1c1 Sert1
Cbx6 Fbp1 Fmc1 Crtap Xpo7 Dpys Lamtor1 Retsat Cox17 Sdcbp Tmbim6 Rhot1 Ccng1 Cltrn Ciapin1 Rpl6 Thada Ubqln1 Atp5f1a PTHR1 Ccdc47 Slc25a52 Slc25a30 Kctd6 Pyroxd2
Copg1 Bckdk Ndufv2 Srsf5 Prkar2a Nap1l4 Serp1 Bkgd Cox5a Rbpms2 Cpd Gal Ndufb10 Rmnd5a Sparc Slc45a3 Micos10 Ak3 Slc4a4 Aldh6a1 Col4a1 Ppp1cc Coq7 G6pc1 Ctdsp1
Ndufs7 Fam120a Ndufb7 Spp1 Acyp1 Rtl8a Sypl1 Anapc5 Cxcl12 Nme2 Palm2akap2 Rad23b Pah Bmp4 Tm9sf2 Glod4 Ptgr2 Anxa5 Fads1 Cyp2e1 Rida Plau Eef1b2 Dgkg Pgap6
Slc22a18
